CPC006 RMGI 6H-piplartine-10.0
Homo sapiens, Enrichr library LINCS L1000 Chem Pert

Set type: genes differentially expressed after treatment with a drug or compound
Resource: https://clue.io/

Up-regulated or higher (90):
- ABCC6 (ATP binding cassette subfamily C member 6)
- ABI2 (abl interactor 2)
- ABR (ABR activator of RhoGEF and GTPase)
- ADH5 (alcohol dehydrogenase 5 (class III), chi polypeptide)
- AKAP13 (A-kinase anchoring protein 13)
- ALDH4A1 (aldehyde dehydrogenase 4 family member A1)
- AMDHD2 (amidohydrolase domain containing 2)
- AMZ2 (archaelysin family metallopeptidase 2)
- APPBP2 (amyloid beta precursor protein binding protein 2)
- ARL3 (ARF like GTPase 3)
- ASRGL1 (asparaginase and isoaspartyl peptidase 1)
- ATF7IP (activating transcription factor 7 interacting protein)
- ATP2A3 (ATPase sarcoplasmic/endoplasmic reticulum Ca2+ transporting 3)
- AURKA (aurora kinase A)
- AVEN (apoptosis and caspase activation inhibitor)
- BLNK (B cell linker)
- BLOC1S1 (biogenesis of lysosomal organelles complex 1 subunit 1)
- BMP2K (BMP2 inducible kinase)
- BRCA2 (BRCA2 DNA repair associated)
- C5 (complement C5)
- C6orf62 (chromosome 6 open reading frame 62)
- CACNA1G (calcium voltage-gated channel subunit alpha1 G)
- CASP6 (caspase 6)
- CCDC144A (coiled-coil domain containing 144A)
- CCNC (cyclin C)
- CD44 (CD44 molecule (IN blood group))
- CENPC (centromere protein C)
- CEP68 (centrosomal protein 68)
- CHD5 (chromodomain helicase DNA binding protein 5)
- CHML (CHM like Rab escort protein)
- CMC2 (C-X9-C motif containing 2)
- CMPK1 (cytidine/uridine monophosphate kinase 1)
- CNOT3 (CCR4-NOT transcription complex subunit 3)
- CNOT8 (CCR4-NOT transcription complex subunit 8)
- COA1 (cytochrome c oxidase assembly factor 1)
- CORO1A (coronin 1A)
- CPNE3 (copine 3)
- CRB1 (crumbs cell polarity complex component 1)
- CTR9 (CTR9 component of Paf1/RNA polymerase II complex)
- DDR1 (discoidin domain receptor tyrosine kinase 1)
- DENND3 (DENN domain containing 3)
- DERA (deoxyribose-phosphate aldolase)
- DICER1 (dicer 1, ribonuclease III)
- DKK3 (dickkopf Wnt signaling pathway inhibitor 3)
- DNTTIP2 (deoxynucleotidyltransferase terminal interacting protein 2)
- DOCK6 (dedicator of cytokinesis 6)
- E2F1 (E2F transcription factor 1)
- EID1 (EP300 interacting inhibitor of differentiation 1)
- EIF4B (eukaryotic translation initiation factor 4B)
- EN1 (engrailed homeobox 1)
- ERG (ETS transcription factor ERG)
- FLT1 (fms related receptor tyrosine kinase 1)
- FZD9 (frizzled class receptor 9)
- GAPDH (glyceraldehyde-3-phosphate dehydrogenase)
- GAR1 (GAR1 ribonucleoprotein)
- GNAT1 (G protein subunit alpha transducin 1)
- GOLGB1 (golgin B1)
- GYPB (glycophorin B (MNS blood group))
- GZMB (granzyme B)
- HADHA (hydroxyacyl-CoA dehydrogenase trifunctional multienzyme complex subunit alpha)
- HCG4B (HLA complex group 4B)
- HERC6 (HECT and RLD domain containing E3 ubiquitin protein ligase family member 6)
- HSP90B1 (heat shock protein 90 beta family member 1)
- HSPH1 (heat shock protein family H (Hsp110) member 1)
- IFI44L (interferon induced protein 44 like)
- IGF2R (insulin like growth factor 2 receptor)
- IGHM (immunoglobulin heavy constant mu)
- ITSN1 (intersectin 1)
- LINC00588 (long independently transcribed non-coding RNA 588)
- LOXL1 (lysyl oxidase like 1)
- MIA2 (MIA SH3 domain ER export factor 2)
- NR0B1 (nuclear receptor subfamily 0 group B member 1)
- NR0B2 (nuclear receptor subfamily 0 group B member 2)
- P4HA2 (prolyl 4-hydroxylase subunit alpha 2)
- PHC1 (polyhomeotic homolog 1)
- PHGDH (phosphoglycerate dehydrogenase)
- POLD4 (DNA polymerase delta 4, accessory subunit)
- PPM1B (protein phosphatase, Mg2+/Mn2+ dependent 1B)
- PRG4 (proteoglycan 4)
- PTK2B (protein tyrosine kinase 2 beta)
- RITA1 (RBPJ interacting and tubulin associated 1)
- SCNM1 (sodium channel modifier 1)
- SMC1A (structural maintenance of chromosomes 1A)
- STX1A (syntaxin 1A)
- SYNE2 (spectrin repeat containing nuclear envelope protein 2)
- TIMM44 (translocase of inner mitochondrial membrane 44)
- TNFAIP8 (TNF alpha induced protein 8)
- UBE2C (ubiquitin conjugating enzyme E2 C)
- WASHC4 (WASH complex subunit 4)
- ZNF586 (zinc finger protein 586)

Down-regulated or lower (89):
ABHD6, ADAMTS7, ADAR, AGPAT1, AHCYL2, AKR1A1, ALDH7A1, APOA1, ARHGAP22, ATP2B1, ATXN10, ATXN2L, BMP15, C14orf93, CA4, CALM1, CALU, CARMIL1, CCL18, CCNB1, CCR1, CD164, CDC14A, CDK5RAP3, CEP85,
CERS4, CHRM2, CLDN7, CLN8, COCH, COPS8, CYSLTR2, DIP2C, DTNA, DTX2, EPB41L1, EPHX2, FAIM, FTSJ1, GATA2, GNAT1, GNL3L, GPC4, GYS1, HCN2, HDAC6, IGHM, IL13RA1, IL1R1, IPO9,
ITGB3, ITPR1, KCNQ3, LINC01565, MRPL19, MST1R, NPR1, NPRL3, NR2F6, PHKB, PIGF, PIK3C2B, PIN1P1, PMPCA, PNLIPRP2, PPP6R1, PTGDR, PTPN21, RAC2, RARB, RXYLT1, SKIC2, SMNDC1, ST3GAL6, ZNF768,
ZNF783, ZNF787, ZNF79, ZNF821, ZNF83, ZNF862, ZNHIT2, ZNHIT3, ZNHIT6, ZRSR2, ZSCAN12, ZSCAN16, ZYX, ZZEF1
